Organism: Homo sapiens
Source: Enrichr library LINCS L1000 Chem Pert
Set type: genes differentially expressed after treatment with a drug or compound
Resource: https://clue.io/

Up-regulated or higher (23):
- DLGAP4 (DLG associated protein 4)
- NOTCH1 (notch receptor 1)
- CACYBP (calcyclin binding protein)
- ATF4 (activating transcription factor 4)
- CA12 (carbonic anhydrase 12)
- DDX10 (DEAD-box helicase 10)
- ARHGAP28 (Rho GTPase activating protein 28)
- NAXD (NAD(P)HX dehydratase)
- BATF (basic leucine zipper ATF-like transcription factor)
- ARHGEF6 (Rac/Cdc42 guanine nucleotide exchange factor 6)
- GUF1 (GTP binding elongation factor GUF1)
- DLGAP1 (DLG associated protein 1)
- HTR5A (5-hydroxytryptamine receptor 5A)
- DSG2 (desmoglein 2)
- ABL1 (ABL proto-oncogene 1, non-receptor tyrosine kinase)
- CYP4F11 (cytochrome P450 family 4 subfamily F member 11)
- ADH5 (alcohol dehydrogenase 5 (class III), chi polypeptide)
- CRY2 (cryptochrome circadian regulator 2)
- CBFA2T2 (CBFA2/RUNX1 partner transcriptional co-repressor 2)
- CHRDL1 (chordin like 1)
- EP400 (E1A binding protein p400)
- GNB5 (G protein subunit beta 5)
- GNAI3 (G protein subunit alpha i3)

Down-regulated or lower (9):
EPS8, IPO7, ITGB3, NPBWR2, NR4A2, NTRK2, PMP22, PMPCA, ST3GAL6

Gene list: CPC020 PC3 6H-BRD-A76019558-10.0
